CPC006 A375 6H-BRD-A18763547-10.0
Homo sapiens, Enrichr library LINCS L1000 Chem Pert

Set type: genes differentially expressed after treatment with a drug or compound
Resource: https://clue.io/

Up-regulated or higher (10):
VWA7, FAIM, C2CD5, KIF5C, ATP2A3, CDH3, ARHGAP33, CACYBP, HBB, TRIM13

Down-regulated or lower (5):
- HLA-DMA (major histocompatibility complex, class II, DM alpha)
- C6orf62 (chromosome 6 open reading frame 62)
- ARHGAP25 (Rho GTPase activating protein 25)
- FAM120A (family with sequence similarity 120 member A)
- FLAD1 (flavin adenine dinucleotide synthetase 1)
